PCBP2 (DataSet_02_123)
Homo sapiens, KnockTF

Method: differential expression after knockdown or knockout of a transcription factor or cofactor; direction is not given

Most changed genes, in the source's order (500):
MMP3, CSRNP3, SELE, IL33R, AP3B2, MYLK3, H2AC18, ADAM8, TEX14, SLC17A8, NEBL, EPB41L3, DLGAP3, ZNF320, GSTM5, LRATD1, S100A9, FIBCD1, ADAM28, NAV3, CNDP1, CPA6, C9orf153, CRISPLD1, NPTX1,
H2BC7, DGKI, KANK3, LRRK2, PAPPA2, SAP25, AKR1B15, MAF, GRID1, SYCE1L, ARHGEF4, TRPM8, CCBE1, LOC100133920, MICAL2, LYSMD2, C5AR1, CFHR1, RSAD2, SATB1, SCN5A, COL21A1, IL15RA, FBLN2, FBXO39,
GIPC3, ANXA1, H2BC18, GRAMD1B, TNFSF14, ALOX5, VSIG1, EYS, SCIN, ATP2C2, EPSTI1, EGF, CARD14, KCNH8, ARHGAP8, RTL1, NFASC, PKIA, ELMO1, MMP25, CYP46A1, OSBPL6, ZFHX4, IL10RA, FBN2,
ABCA12, SORCS3, MATN1, FAM153A, IYD, MN1, ITGBL1, ARHGAP24, NR4A3, LMX1B, FGF2, SCG2, GPR156, USH1G, ACP7, LCN8, HBA1, SOHLH1, MRAP, ZNF418, TPPP, NKX3-2, NOVA1, NRGN, SAMSN1,
CYP26A1, RAB3C, CTSF, BAAT, HEPH, PTK6, P2RX3, RASGEF1B, DOK7, STK31, DNAH10, MCUB, RRAD, MMP10, SLC12A3, OPRK1, GDF1, GFAP, PODNL1, KCNJ15, SLC13A4, H4C5, PTPRE, DPYS, H2BC21,
H1-2, LRRIQ1, HOXB7, CYP21A2, NSD1, FAM89A, NOL4, AMH, PRPH2, PDGFRA, FHAD1, GABPB2, DPYSL5, PRICKLE2, SERF1A, CATSPER1, ERBB4, NKPD1, FPR3, ELAVL3, PCDHA10, LCN2, LRP2, LY6G5C, MFSD2B,
CPM, CXCR3, PCDH19, CDH10, VIPR1, XG, ENAM, GRIN2C, DKFZp434J0226, VNN3P, CHI3L1, ACSM2A, PDE6C, FADS6, ABCA10, RIPPLY1, GC, ALOX12B, PRSS22, FAM170A, NRIP3, BHLHE41, EXTL1, TMEM156, PLA2G2A,
CDHR5, WNT8B, IGSF9B, TSHZ3, PACSIN1, COL4A2, RBMS3, BMP6, DPEP2, ALS2CL, EGR3, ATP8B5P, CIMIP2A, CPEB1, H2BC5, H2AC13, FA2H, ZFP91-CNTF, SPTBN5, PI15, DES, SNORA40, LAMB3, ITIH4, AKR1B10,
HCST, CIMIP6, HAO1, COL12A1, GABRR2, KLRK1, ZNF474, RSPH10B2, SLC2A3, CNTN1, RAB27B, MYB, PTPRO, MAFB, SACK1E, DNAH6, PRKCG, PPP1R1A, LAMA4, H2BC13, PACRG, KCNAB3, CD82, CKS1B, ADAMTS9,
RHOH, MAPK11, TBC1D26, MCTP1, SIGLEC14, POLR2J2, CYP26B1, RDM1, ADAT3, PLIN4, ANKRD44, SEMA3C, MEF2C, LAMA1, TNFSF13B, PRUNE2, ULBP1, GPD2, ZNF541, CFP, COX4I2, LIN28A, MIP, KIAA0319, EDIL3,
CSPG4, FUT1, KBTBD11, GREM2, COL25A1, KLRC2, SULT1C5P, POU5F2, PCDHGB6, CAPNS2, CLEC10A, TXN, TCF24, MFAP3L, NRXN2, TMIGD2, ACSM2B, TYRP1, GCM1, TIMD4, PRSS30P, CD207, GAS6, CIMAP1C, HSPB6,
GNAO1, NPR3, PSG4, HP, TPPP3, CACNA1F, COL9A1, TREM1, COL5A1, DSC3, ANKRD53, CDC42EP3, HLA-DQB1, VGLL3, MEG3, SSBP2, TPPP2, DEFB1, SLC26A5, SHD, ATP1A3, PLVAP, DISP2, NCKAP5, LILRA2,
FBXO43, DENND2A, VEGFD, ANO2, FFAR2, PRKX, CSRP2, CGN, APOBEC3B, ICA1, PLCB2, LRRC36, OLFML2B, JAG2, NUF2, MIR23AHG, UPK1A, NTN1, TEX12, GUSBP3, MAPRE3, PVT1, CSF3, TLCD2, LGSN,
PCDHGC3, EFHD1, BEST1, H4C8, AGXT2, CDT1, IL12RB1, SYNGR1, MSI1, CATSPERE, PRSS36, DRC3, CCDC154, KIF2C, BUB1, LRP2BP, CALCR, TNFRSF1B, SIGLEC1, MYO15A, MYH7, PLCB4, SFRP1, RIPOR2, GHR,
CDH6, TLX2, IL1B, CHAC1, LGR6, PRR5L, ATP6V1C2, BICDL2, BDKRB2, CCDC110, HJV, MYO7B, NHLH1, CALCB, HES7, HTR1D, CIITA, TDRD6, LSAMP, HEATR4, SAMD11, DMBT1, FSIP2, ECT2L, S1PR3,
EVPLL, PLXNA4, TWIST2, RTL5, HOXA10, CEACAM20, OIP5, PBK, MELK, BUB1B, GINS4, CENPK, SNED1, UGT2B4, PALM2AKAP2, ZNF385A, SKA3, WIPF1, FMO4, PPIL6, ZCWPW2, SYS1-DBNDD2, NCAPH, ETV1, DLX5,
CALHM2, CDC25C, ZNHIT2, FRMPD2, CDC45, RRM2, ENPP4, ZMYND10, TNFRSF9, HTRA3, NKAIN2, LAT2, AURKB, LAG3, PLCD4, ABCA9, GNA14, NIBAN3, RP1L1, KIRREL1, TRIM31, POC1A, PRR15L, PTTG1, NOTCH1,
LYZL2, ESPNP, APC2, CCDC60, TNFRSF11B, FXYD1, KLKB1, H2BC6, JSRP1, RUMY2, DEPDC1, ADCY10, HYDIN, MFSD2A, SELL, C9orf163, PSG1, H3C6, NUSAP1, CENPA, SLC7A11, PCP2, IL15, MYBL2, CDK1,
CHRND, FOLR2, NEIL3, ZNF695, ZAN, WFDC2, AURKC, RAD51, SH3BP5, SRPK3, EMILIN3, NPPB, STIMATE-MUSTN1, SOCS2, TOP2A, E2F8, SPAG5, RIPOR3, TLL2, CALB1, GABBR2, GABRB3, NSG2, JUNB, RAB40A,
PURG, CDH5, MYL11, RTN4RL1, AQP1, LINC02145, FLJ16779, TK1, PIF1, ASF1B, NR1I3, H2AC15, TNFSF12-TNFSF13, GIMAP2, PCNX2, PIMREG, CLEC18C, KCP, CD33, HOXA5, SGO1, HJURP, CCNA2, DIAPH3, CBFA2T3
